CPC011 A375 6H-vorinostat-10.0
Homo sapiens, Enrichr library LINCS L1000 Chem Pert

Set type: genes differentially expressed after treatment with a drug or compound
Resource: https://clue.io/

Up-regulated or higher (163):
ABCB6, ABR, ABRAXAS2, ACADL, ACOX3, ADCK2, ADGRL4, AFF1, AGPAT2, AGRN, AKR1C2, ALAS1, ALDH7A1, ANXA11, APAF1, APBA1, APBB2, APIP, APOE, ARHGAP11A, ARHGAP28, ARHGAP29, ATP2B1, ATP6V0E1, ATP6V1D,
ATXN10, ATXN2L, AURKA, AURKB, BATF, BHMT2, C10orf95, C1QB, C9ORF38, CA12, CA5BP1, CACNA1D, CACNB2, CALCRL, CAMK2B, CCDC144A, CCKBR, CCL19, CCL8, CCNA1, CCNA2, CCND1, CD2AP, CD2BP2, CD8B,
CDC42EP1, CDKL3, CDKN2A, CFH, CHIT1, CHRDL1, CIB2, CINP, CLEC16A, CMAS, CMPK1, CNNM3, COCH, COL18A1, COL1A1, COPS8, COPZ2, CORO1A, CPNE3, CREG1, CRISP1, CTNNA1, DAP, DDX42, DDX52,
DHRS12, DICER1, DMTN, DNAH3, DNASE1L3, DOCK2, DRD1, DRP2, DSG2, DST, DUSP22, EDA, EIF2D, ELK1, EMG1, EPRS1, ERG, ESRRA, FAH, FAM182B, FBXL12, FBXO9, FN1, FUT1, FZD1,
GADD45A, GHR, GNAI3, GNAS, GULP1, H2AX, HADHA, HBS1L, HES1, HFE, HSPH1, IDS, IGHM, IKBKB, IL17RC, IMP4, ITGB3, ITPK1, KAZN, KIF18B, KIF5C, LAMA3, MAP3K4, MCOLN1, MELK,
MTERF3, NAXD, NFIB, NOLC1, NPAS1, NPY, NR0B1, NR0B2, NR2F6, NR3C1, NUDCD3, PAGR1, PAPOLB, PIN1P1, PLS1, PLXND1, PMPCA, PNLIPRP2, POU3F2, PPBP, PPIG, PRKCQ, PTPRC, RARB, RETREG2,
RRAGA, ST3GAL6, STIMATE, STK10, TEDC2, TRIM2, USP22, VCAM1, XK, ZNF586, ZNF862, ZNF91, ZW10

Down-regulated or lower (82):
ACTR2 ADCY2 ADSL AKT3 ALX3 ARHGAP25 ARHGAP28 ARHGAP44 BAHCC1 BBIP1 BCL10 BCR BHLHE40 BMP4 CASP6 CBX3 CD207 CD6 CDHR1 CDV3 CDX1 CISD1 CMKLR1 COL4A6 COPS2
CRHR2 CROCCP2 CSPG5 CUL9 CYP2A7P1 DCLK2 DDX3X DIP2C DMAC2L DTNA DYRK1B EIF3M EPHA4 EXOSC4 FAM13B FASLG FGA FHL2 GABRR2 GAPDH GDI2 GRB10 H3C11 H3C8 HAVCR1
HAX1 HEG1 HFE HLA-DMA HR44 HTR3A IFNA14 INF2 JMJD6 JPT2 KCNA6 LINC01565 LPGAT1 LYRM1 MAPKAPK2 MPP3 NUP42 PCM1 PDE4DIP PTPN1 PTPRJ RAB11FIP2 RFX5 RUVBL1 SH3BP5
TEX264 TMCO1 TRIO TSPAN3 URI1 VPS72 ZNF395
